Gene set: CPC012 NEU 24H-BRD-K61717269-10.0
Species: Homo sapiens
Database: Enrichr library LINCS L1000 Chem Pert
Set type: genes differentially expressed after treatment with a drug or compound
Resource: https://clue.io/

Up-regulated or higher (73):
- PLCE1 (phospholipase C epsilon 1)
- GRN (granulin precursor)
- ZRSR2 (zinc finger CCCH-type, RNA binding motif and serine/arginine rich 2)
- ITCH (itchy E3 ubiquitin protein ligase)
- DPYSL4 (dihydropyrimidinase like 4)
- IL15 (interleukin 15)
- SNHG20 (small nucleolar RNA host gene 20)
- EDDM3B (epididymal protein 3B)
- APC2 (APC regulator of Wnt signaling pathway 2)
- DHX9 (DExH-box helicase 9)
- ARHGAP35 (Rho GTPase activating protein 35)
- CDC42EP1 (CDC42 effector protein 1)
- AKT1 (AKT serine/threonine kinase 1)
- SLC2A6 (solute carrier family 2 member 6)
- ARSD (arylsulfatase D)
- DTL (denticleless E3 ubiquitin protein ligase adapter)
- REEP4 (receptor accessory protein 4)
- BZW1 (basic leucine zipper and W2 domains 1)
- ANO1 (anoctamin 1)
- CASP6 (caspase 6)
- PMS2P5 (PMS1 homolog 2, mismatch repair system component pseudogene 5)
- ANK1 (ankyrin 1)
- SDHB (succinate dehydrogenase complex iron sulfur subunit B)
- ZNF93 (zinc finger protein 93)
- ARHGAP22 (Rho GTPase activating protein 22)
- NKAPD1 (NKAP domain containing 1)
- ERAL1 (Era like 12S mitochondrial rRNA chaperone 1)
- AK2 (adenylate kinase 2)
- MTCL1 (microtubule crosslinking factor 1)
- PODNL1 (podocan like 1)
- EN1 (engrailed homeobox 1)
- RHOV (ras homolog family member V)
- LDB3 (LIM domain binding 3)
- GOLPH3 (golgi phosphoprotein 3)
- ADAMTS8 (ADAM metallopeptidase with thrombospondin type 1 motif 8)
- ZC3H7B (zinc finger CCCH-type containing 7B)
- CLDN7 (claudin 7)
- JPT2 (Jupiter microtubule associated homolog 2)
- C19orf53 (chromosome 19 open reading frame 53)
- BAZ2A (bromodomain adjacent to zinc finger domain 2A)
- KLHL21 (kelch like family member 21)
- BIRC2 (baculoviral IAP repeat containing 2)
- AKR1C1 (aldo-keto reductase family 1 member C1)
- CYP1A2 (cytochrome P450 family 1 subfamily A member 2)
- FCER1G (Fc epsilon receptor Ig)
- ADH5 (alcohol dehydrogenase 5 (class III), chi polypeptide)
- DCK (deoxycytidine kinase)
- CYP2R1 (cytochrome P450 family 2 subfamily R member 1)
- ARHGAP19 (Rho GTPase activating protein 19)
- CDKN2D (cyclin dependent kinase inhibitor 2D)
- KCNJ12 (potassium inwardly rectifying channel subfamily J member 12)
- DDX60 (DExD/H-box helicase 60)
- NTRK2 (neurotrophic receptor tyrosine kinase 2)
- RREB1 (ras responsive element binding protein 1)
- TRPM3 (transient receptor potential cation channel subfamily M member 3)
- PKLR (pyruvate kinase L/R)
- SIRT3 (sirtuin 3)
- AP3D1 (adaptor related protein complex 3 subunit delta 1)
- ABCA4 (ATP binding cassette subfamily A member 4)
- NPEPL1 (aminopeptidase like 1)
- PGGHG (protein-glucosylgalactosylhydroxylysine glucosidase)
- CNTN5 (contactin 5)
- SOX11 (SRY-box transcription factor 11)
- ARHGAP33 (Rho GTPase activating protein 33)
- ZPBP (zona pellucida binding protein)
- RBM15B (RNA binding motif protein 15B)
- ZNHIT1 (zinc finger HIT-type containing 1)
- RPA1 (replication protein A1)
- RAP1GAP (RAP1 GTPase activating protein)
- PAX4 (paired box 4)
- ZSCAN12 (zinc finger and SCAN domain containing 12)
- FLJ42627 (uncharacterized LOC645644)
- EIF3M (eukaryotic translation initiation factor 3 subunit M)

Down-regulated or lower (40):
HCG4 CBFA2T2 RALB LINC00588 ALDH3A2 NPAS1 CACNB1 AP3S2 CACNA1G BAD ALDH7A1 GNB5 ARID3B LSR COL11A2 NALF2 ESRRA ATP7A CCHCR1 APOE MYL9 RETREG2 CSNK2A2 TJP1 AJAP1
CHRDL1 CALCRL ESR2 LDAH ACTB RPL39L ADAMTS7 CA6 CHD8 AAK1 NAXD CCL17 PAICS EP400 ZMYM2
